Organism: Homo sapiens
Source: Enrichr library Old CMAP
Set type: genes differentially expressed after treatment with a drug or compound
Resource: http://www.broadinstitute.org/cmap/

Up-regulated or higher (100):
SCN8A SNAP25 ASGR2 ID4 SERPINF1 ITGA8 ELOVL5 AJAP1 OCLM KIF1C KMT2A NR2E3 POU2F2 AKAP8L GAST CYBB MAPK14 HHLA1 CLGN KLK7 SLC15A1 SLC34A2 THY1 NRL RXRB
EGR1 NUP88 SGCD PIP5K1A HIVEP3 CLTC MAFF SOCS7 CYP3A5 CYP24A1 GNA15 CD48 SLC11A1 RB1 DKFZP434C153 CD58 MAPK7 GARNL3 MCM3AP ZNF440 RNF125 SLC23A2 LILRB3 SIGLEC1 TUBA8
ARHGEF10 OR2F1 CHRNA10 ADAM5 TNFRSF11B STK24 TMEM143 SLC6A13 AFDN-DT NPHS1 PEX26 KCNMB1 COL11A1 ATF3 HNRNPH1 GRM2 ITGAM RUNDC3A HOXB3 MX2 TBC1D8 LOC441601 ERMAP ZNF710 PTGER3
SRC HSD17B14 WDTC1 H6PD MRAS DNAH17 EDA FOS AMPD1 PLA2G4C LRP2 SAYSD1 FN1 DGKQ TMEFF1 OR2S2 CLEC3B TRGV5 PRLH POLM SLC35D1 WHRN EMSY OMG EPOR

Down-regulated or lower (100):
- A4GALT (alpha 1,4-galactosyltransferase (P1PK blood group))
- ABI3BP (ABI family member 3 binding protein)
- ACADS (acyl-CoA dehydrogenase short chain)
- ADGRG2 (adhesion G protein-coupled receptor G2)
- ADTRP (androgen dependent TFPI regulating protein)
- AHNAK2 (AHNAK nucleoprotein 2)
- ALPK1 (alpha kinase 1)
- ART1 (ADP-ribosyltransferase 1)
- ASIC1 (acid sensing ion channel subunit 1)
- ATG10 (autophagy related 10)
- AUTS2 (activator of transcription and developmental regulator AUTS2)
- BCL2A1 (BCL2 related protein A1)
- BMP15 (bone morphogenetic protein 15)
- CACNA1H (calcium voltage-gated channel subunit alpha1 H)
- CAPG (capping actin protein, gelsolin like)
- CBL (Cbl proto-oncogene)
- CD8A (CD8 subunit alpha)
- CEACAM4 (CEA cell adhesion molecule 4)
- CHRNA9 (cholinergic receptor nicotinic alpha 9 subunit)
- CLDN17 (claudin 17)
- COPZ2 (coat protein complex I subunit zeta 2)
- CPA4 (carboxypeptidase A4)
- CRLF1 (cytokine receptor like factor 1)
- CRMP1 (collapsin response mediator protein 1)
- CTSF (cathepsin F)
- CYP7B1 (cytochrome P450 family 7 subfamily B member 1)
- DES (desmin)
- DNAI4 (dynein axonemal intermediate chain 4)
- DNMT3A (DNA methyltransferase 3 alpha)
- DYSF (dysferlin)
- EFNA3 (ephrin A3)
- FAM76A (family with sequence similarity 76 member A)
- FANCE (FA complementation group E)
- FBXO31 (F-box protein 31)
- FLJ11710
- FOXI1 (forkhead box I1)
- GABRA2 (gamma-aminobutyric acid type A receptor subunit alpha2)
- GEMIN8 (gem nuclear organelle associated protein 8)
- GNL1 (G protein nucleolar 1)
- GPC3 (glypican 3)
- H2AC14 (H2A clustered histone 14)
- H4C5 (H4 clustered histone 5)
- IFNA14 (interferon alpha 14)
- IFT70A (intraflagellar transport 70A)
- IL1RAPL2 (interleukin 1 receptor accessory protein like 2)
- IL2RB (interleukin 2 receptor subunit beta)
- INO80D (INO80 complex subunit D)
- KREMEN2 (kringle containing transmembrane protein 2)
- LOC100287025
- LOC100288387
- MACF1 (microtubule actin crosslinking factor 1)
- MAP4K2 (mitogen-activated protein kinase kinase kinase kinase 2)
- MATK (megakaryocyte-associated tyrosine kinase)
- MXRA8 (matrix remodeling associated 8)
- MYL5 (myosin light chain 5)
- NOD1 (nucleotide binding oligomerization domain containing 1)
- NPFFR1 (neuropeptide FF receptor 1)
- ODAD2 (outer dynein arm docking complex subunit 2)
- PAK6 (p21 (RAC1) activated kinase 6)
- PDE5A (phosphodiesterase 5A)
- PDPR (pyruvate dehydrogenase phosphatase regulatory subunit)
- PHOX2A (paired like homeobox 2A)
- POLL (DNA polymerase lambda)
- PTPRS (protein tyrosine phosphatase receptor type S)
- RAB3A (RAB3A, member RAS oncogene family)
- RASAL1 (RAS protein activator like 1)
- RASSF2 (Ras association domain family member 2)
- RASSF8 (Ras association domain family member 8)
- RGCC (regulator of cell cycle)
- RHPN1-AS1 (RHPN1 antisense RNA 1)
- RNF122 (ring finger protein 122)
- SAP30L-AS1 (SAP30L and GALNT10 antisense RNA 1)
- SEMA6D (semaphorin 6D)
- SIPA1 (signal-induced proliferation-associated 1)
- SLC5A1 (solute carrier family 5 member 1)
- SLN (sarcolipin)
- SPINK5 (serine peptidase inhibitor Kazal type 5)
- SPTBN2 (spectrin beta, non-erythrocytic 2)
- STARD13 (StAR related lipid transfer domain containing 13)
- STRA6 (signaling receptor and transporter of retinol STRA6)
- SULT1B1 (sulfotransferase family 1B member 1)
- TAOK1 (TAO kinase 1)
- TCP10L3 (t-complex 10 like 3 (pseudogene))
- TCTN2 (tectonic family member 2)
- TOM1 (target of myb1 membrane trafficking protein)
- TOP6BL (TOP6B like initiator of meiotic double strand breaks)
- TRAIP (TRAF interacting protein)
- TRIM21 (tripartite motif containing 21)
- TSNAXIP1 (translin associated factor X interacting protein 1)
- TTLL1 (TTL family tubulin polyglutamylase complex subunit L1)
- USB1 (U6 snRNA biogenesis phosphodiesterase 1)
- VGF (VGF nerve growth factor inducible)
- VN1R1 (vomeronasal 1 receptor 1)
- VPS9D1 (VPS9 domain containing 1)
- YY2 (YY2 transcription factor)
- ZBTB22 (zinc finger and BTB domain containing 22)
- ZDHHC14 (zDHHC palmitoyltransferase 14)
- ZNF37BP (zinc finger protein 37B, pseudogene)
- ZNF552 (zinc finger protein 552)
- ZNF862 (zinc finger protein 862)

Gene set: chlorcyclizine-6053
